# Sulindac-132 mg/kg in Corn Oil-Rat-Liver-1d

Organism: Rattus norvegicus
Source: Enrichr library DrugMatrix
Set type: genes differentially expressed in rat or human cells and tissues after a compound
Resource: https://ntp.niehs.nih.gov/drugmatrix/

Up-regulated or higher (296):
Prkd3, Ube2z, Uso1, Bsg, Prxl2b, F10, Retsat, Lsr, S100a9, Lars1, Eif4a1, Ndufa5, Srp72, Ube2g2, Cxcl1, Rbm25l1, Sec11a, Rab6a, Stap2, Hltf, Mfsd2a, Psmd4, Gne, Eif3g, Dnajc3,
Sult1a1, Rab5if, As3mt, Adora1, Nherf1, Cnn3, Dexi, C3, Ddx1, Acadvl, Guk1, Itih4, Psmb3, Insyn1, Jak3, Emc3, Serpina3m, Serp1, Decr1, Vmp1, Cp, Rps6, Rps10, Copb2, Lyve1,
Nrbp2, Herpud1, Acad8, Sertad1, Tmed10, Degs1, Rcl1, Gc, Cebpd, Sparc, Manf, Jtb, Nme2, Klkb1, Ssr3, Mrps5, Ghdc, RGD1565157, Minpp1, Rpl23, Psma6, Cdv3l1, Iars1, Acta2, Fetub,
Btg2, Asic3, Hadhb, Creld2, Erp29, Yars1, Slc3a2, Coa5, Tacr1, Plpp5, Fkbp5, Sec23b, Mtss1, Smim14, Cyp2c6, Nedd4, Gnpnat1, Copz1, Serpina10, Rpl10a, Rpl39, Tgoln2, Asic4, Pcsk6, Vrk3,
Rrbp1, Lrp1, C1s, Rraga, Kdelr1, Srm, Yipf5, Gadd45a, Shb, Tmed2, Nqo1, Tmem248, Sod2, Fam98a, Ndufa3, Eef2, Cisd3, Copa, Selenof, Urah, Psat1, Cfi, Mpnd, Tmed7, Stat3,
Asgr1, Pla1a, Tram1, Myd88, Msmo1, Katnbl1, Hp, Papolb, Sec22b, Slc16a1, Gdi2, Fam111a, Fmo5, Ufl1, Cars1, Dpagt1, Derl1, Ccdc86, Eif2s1, Lamp1, Tnfrsf1a, Yrdc, Itih3, Rpsa, Tsku,
Sdf2l1, Spcs3, Lurap1l, Pdia4, Gmppa, Fndc3b, Serping1, Pdia3, RGD1561181, Orm1, Tm9sf2, Rps11, Fgb, Tnfrsf12a, Eef1b2, Rpl32, C4bpa, Rab17, Arfgap3, C2, Cd302, Slc4a4, Slc38a3, Pcolce, Srsf5,
Shfl, Glyatl2, Il6r, Nupr1, Serpina3n, Abhd2, Cpn1, Lrpprc, Nek6, Etf1, Nipsnap1, F5, Cope, Tmub1, Hspa5, Ssr1, Lbp, Plec, Sec11c, Stbd1, Fam237a, Cyp1a1, Cnpy3, Nus1, Rps15,
Sorbs1, Dph3, Ninj1, Gspt1, Vtn, Wdr12, Rps20, Sc5d, A2m, G3bp2, Arf5, Fkbp11, Amigo3, Ube2b, Plac8, Pgap6, Cyp1a2, Fbxw5, Irak1, Smad5, Tmem176a, C1qc, Idi1, Ppcs, Mat1a,
Shmt2, Ap2m1, Dnajb9, Clu, Tceal9, Armcx3, Tprg1l, Hao2, HSD3B, Ypel3, Tmem205, Rack1, Os9, Wbp1l, Rps17, Tuba1b, Ccdc47, Gabarap, Ubqln1, Rps3a, Pck2, Copg1, Tmed9, Kdelr2, Rps19,
Sars1, Apoa1, Pon1, Myh9, Psma2, Ssr2, Enc1, Cfl1, Sdcbp, Trim28, Gda, Tln2, Fabp7, Pbld1, Cpb2, Slc27a2, Mvk, Slc25a33, Abcb11, Cyp3a18, Stt3b, Ctsl, Serpina11, Mgat2, Mrfap1,
Lcn2, Furin, Dnmt1, Tat, Hspa8, Rsl1d1, Col18a1, Hrg, Isyna1, Exosc4, Retreg1, Acads, Prkar2a, Rbm8a, Rarres2, Puf60, Sar1b, Eif2s2, Gars1, Eif4ebp1, Tm4sf4

Down-regulated or lower (304):
Wfdc2 Ca5a Pemt Arhgef19 Osgin1 Enpp3 Ammecr1l Gstt3 Gchfr Glul Dnase1l3 Gsta2 Mtarc1 Abhd14b Uqcrh Gbe1 LOC120101643 Fads2 Gck Abcc2 Rnls Atp5pb Popdc2 Cyp51 Cox5a
Pgrmc1 Sult1e1 LOC100910973 Acsl1 Cpq Adtrp Hmga2 Dusp7 Acadl Adh1c Ldhal1 Slc25a30 Fmo1 Ethe1 Use1 Serpina3c Tent2 Acss2 C9 Sult2a1 Cebpa Slc10a1 Slco2b1 Ibsp Pts
Dpp4 Rpl12 Tbca Pxmp2 Nptxr Tsc22d1 Gclc Ptgr1 Adora3 Echdc2 Pah Rpl10 Kynu Ctsc Nfe2l2 Cmbl Ppp1r3c Cib2 Rnase4 Ndufb8 Ctsf Notch2 Ces1c Secisbp2l Calm2
Aldh3a2 G6pc1 Psmg1 Stmp1 Selenop Slc22a1 Canx Fabp1 Gnmt Crem Atp5po Comt Cdc42 Maob Stac3 Ei24 Pecr Sdhb Tmbim6 Skic8 Snrnp25 Pgk1 Serpind1 Cth Lage3
Gckr Nit2 Fth1 Mcee Selenbp1 Alad Creg1 SULT1C1 Apoa2 Rcbtb2 Sod1 Fbxo9 Adhfe1 Cyp2c22 Mrpl15 Hacl1 Bckdhb Dgat2 Glod5 Acly Lactb2 Fmo3 Me1 Hoga1 Ehhadh
Kank1 Cxcl12 Lhpp Rrp7a Ankrd13c Isca2 Grhpr Ddc Avpr1a Pmvk Ldha Cdo1 Aldh6a1 Mvd Cisd1 Ccl6 Mrpl10 Mdh2 Nt5e Baat Cycs Pgam1 Lypla1 Gk Clpx
RT1-Da C5l1 Acaa2 Atp5mc3 Tubb4b Insig2 Cyp4f6 Stmn1 Lipc Enpep Cideb Fah Slc7a9 Txn1 Ctsh Ebp Phb2 Dhtkd1 Csrp1 Ugt2b15 Apcs Urod Hspe1 Prodh2 Rhog
Fahd2a Atp5f1c Slc25a20 Ndufb10 Esd Rpl29 Fads1 Csad Pgls Nme1 Cyp2f4 Btf3 Pabir1 Ppif Akap4 Fasn Tmem14c Kcna2 Ca3 Wbp2 Lias Atp5f1a Sert1 Mif Otc
Hsd17b2 Nme3 Aadac Papss2 LOC302085 Mgst1 Cd74 Rbp1 Snw1 Tst Cyp2e1 Prph Pklr Rbis Hmgcs1 Dynlt3 Slc25a25 Vdac2 Vps29 Depp1 Nlgn2 Zfp36l1 Apoa5 CES5 Cops9
Echs1 G0s2 LOC100125365 Plg Uqcrc2 Mpc1 Adi1 Crym Slc2a2 Aadat Haao Nr1h4 Dcxr Gclm Slc40a1 Sephs2 Yipf1 Cbs Prdx1 Cyp3a23-3a1 Slco1a1 Ephx2 Cyp2c11 Spp2 Prdx2
Srsf11 Gjb1 Ppa1 Pyroxd2 Apoc1 Mrpl41 Ndufb5 Gstm1 Khk Sdhd Tars1 Slc37a4 Acy1 Mgmt Hadh Cept1 Srd5a1 Mgat4b Rida Map2k5 Psmd2 Mlycd Apoe Rab11a Akr1d1
Rpl6 Abat Bkgd Hacd2 Rnaset2 Alb Hmg20b Upb1 Acadm Akr7a3 Akr1c14 Hsd17b6 Ephx1 RGD1564906 Azgp1 Cyp7a1 Nrep Ces1e Znrf1 Ndufv2 Gamt Mrpl16 Dio1 Ang Tcp1
Macrod1 Pon2 Cdip1 Ahcy
